14d MDP
Rattus norvegicus, Enrichr library TG GATES 2020

Set type: genes differentially expressed in rat or human cells and tissues after a compound
Resource: https://toxico.nibiohn.go.jp/english/

Genes (184):
Abca1, Abcb1a, Acsl5, Adh4, Adora2b, Akr1c3, Albfm1, ALDR5, Angptl4, Ankh, Ano10, Arl6ip1, Arrdc3, Atp2b2, Aurka, Bmpr2, Ca3, Capns1, Ccdc66, Ccnb1, Cdc20, Chchd6, Chd1l, Chn2, Cish,
Cmtm6, Coq5, Cpt1a, Crat, Crem, Csad, Csrp1, Cyp27a1, Cyp2j4, Cyp3a18, Cyp4f6, Cyp7a1, Dcn, Ddhd1, Ddx39a, Dusp6, Egr1, Lbp, Eif4ebp3, Enc1, Esr1, Fabp2, Fads2, Fahd1, Fam163b,
Foxa2, Gas5, Gbp7, Gde1, Gfra3, Ggact, Gmppb, Gpr108, Hamp, Hao2, Hdac11, Hdac2, Hmmr, Hnrnpd, Hsd11b1, Igfals, Igfbp1, Igfbp2, Il17b, Inhbe, Inmt, Irs2, Itga6, Kif20a, Kng2,
Ldhd, LOC100912093, LOC102549726, MFAP1B, Mgat2, Mid1ip1, Mki67, Mrpl49, Mt2, Mup4l1, MUP8, Nabp1, Ndufaf4, Nectin2, Net1, Neu2, Nln, Npas2, Nr0b2, Nr1d2, Nr1i3, Nrep, Nucb2, Nupr1, Obp3,
Olr59, Orm1, Parp9, Pde4b, Pde8b, Pdgfrb, Pdk4, Phlda3, Plaat3, Plbd1, Pnn, Poteml2, Ppil3, Ppp2r1b, Prc1, Prkaa1, Psmc6, Ptgis, R3hdm2, Rab30, Racgap1, Rbm5, Rcan1, Rgs16, Rgs3,
Rint1, Rnaseh2c, Rnd3, Rnf11l2, Scfd1, Sec22b, Sec23b, Serpina7, Serpinb6a, Sesn1, Siah2, Sik2, Simc1, Skil, Slc10a2, Slc13a3, Slc16a10, Slc16a6, Slc22a5, Slc22a8, Slc34a2, Slc35b1, Slc38a3, Slc4a4, Slc6a6,
Spin2b, Spink1, Sqstm1, Srsf2, Srsf5, St6galnac4, St8sia1, Stac3, Sult1c3, Tars1, Tfrc, Thumpd1, Tle1, Tmed3, Tmem144, Tmem64, Tmt1b, Tnfrsf9, Top2a, Trim14, Tstd3, Ttpal, Tuba4a, Tubb2a, Tubb4b,
U2af1, Ubash3a, Ube2c, Ugt2b1, Ugt2b34, Ugt2b34l1, Xk, Zfyve16, Zmiz2
